# BRD-K87142802_veliparib_HA1E_24_h_1.11_um

Organism: Homo sapiens
Source: Harmonizome dataset LINCS L1000 CMAP Signatures of Differentially Expressed Genes for Small Molecules
Set type: small molecule perturbation
Association: gene-small molecule associations by differential expression of gene following small molecule perturbation
Measurement: gene expression by L1000 assay

Increased expression (32):
1060P11.3, ACD, ALDH2, ANKRD36B, ASRGL1, CALM3, CALR, CFH, CHI3L1, CHST15, CLEC2B, CORO1A, DFFA, DUSP6, FKBP1A, HSPA2, IL1R1, IL1R2, JCHAIN, LAPTM5, LCN2, LTB, MARCKS, MMP9, NGRN,
ORM1, PAEP, PLIN2, SORL1, ST6GALNAC2, TM9SF3, ZIC1

Decreased expression (21):
RPS11 CSRP1 HBEGF TPD52L1 TBX2 WDR7 NR1H2 SLC16A4 ACTB ANXA3 CAST RNH1 PDGFC REEP5 CCDC92 CDC42 RHOQ EIF5A CRYAB S100A10 CYP1B1
